Organism: Homo sapiens
Source: Enrichr library RNAseq Automatic GEO Signatures Human
Set type: genes differentially expressed between conditions of a GEO RNA-seq study

Up-regulated or higher (250):
KRT18, WARS1, GALNT6, GBP1, LETMD1, JAG1, TXNRD1, OAS1, PARP9, EPRS1, CKMT1B, NARS1, NFE2L1, THBS1, CHMP4C, IFI27, MARS1, MYL6B, SLC7A5, MT1M, DNAJC22, SLC38A1, TGIF1, WNK1, LGALS3BP,
CBLB, F2RL1, ZMYND8, GPT2, IFI6, IFRD1, BLTP1, HAS2, TXNIP, INTS13, SLC7A11, HLA-E, HLA-A, DNAJC12, ATF7IP, TRIM14, MYO5C, HSPD1, SP100, TES, MT1E, ENTPD2, B2M, AHNAK, TRIB3,
OAS2, PHGDH, RPL27A, ANKRD11, BHLHE40, MTHFD2, FER, NEMP1, ATXN1, RASGRP3, IRF7, CARS1, DTX3L, SAMD9, EFNB2, SLC6A9, SCARF1, DHX40, LTN1, UPP1, SYDE2, MT2A, CD55, HPCAL4, S100A10,
PAN2, ERBB3, SMPDL3B, RBCK1, STAT2, WDFY3, GAPDH, SMAD3, STAT1, AARS1, NQO1, GOT1, SH3BGRL2, XPOT, GABARAPL1, DSP, CLEC11A, PTMS, MTUS1, YBX3, ACSM3, PCK2, ADAM9, MX2, SAMD9L,
SAMHD1, BAZ2A, RP11-206L10.2, PDCD4, EMP1, DDX60L, MAP4, TRIM22, ISG15, LIPA, ATP5F1B, MAPK13, CALD1, SLC3A2, GART, BBX, RPL41, HOOK1, USP18, CMPK2, PRSS22, GRB10, GRN, MMP15, GSE1,
PRIM1, IFI44, STXBP6, BLTP3A, MX1, AKNA, HLA-DMB, GLG1, IFI35, ANO9, MYO5B, HERC4, PRNP, VGF, DERA, TCEA1, UAP1, CCN1, DDX60, NCOA7, CSDE1, IFI44L, IQGAP1, SARS1, PEX5,
CCDC141, LARGE2, SHISA5, PSPH, TSEN15, RSAD2, IGFBP6, HSPA13, SERPINE2, IFITM3, PUS7L, MCTP1, TTC3, GARS1, CNOT1, UBE2L6, GTPBP2, PLSCR1, PKP3, IFITM1, TRANK1, OGA, HSH2D, RP11-465B22.3, NDRG4,
MT1L, TTBK2, PLEKHB1, OAS3, IRF9, UBC, SLCO1B3, SLFN5, SLC1A5, SEL1L3, LCP1, ADAR, SPINT2, ZCRB1, RBPJ, ARHGEF2, KMT2D, SDCCAG8, MT1X, PSAT1, RNF213, TBC1D30, AKAP9, PLCB4, ANXA5,
IFIH1, TSLP, TAGLN, MID1, OASL, CCPG1, ZFAND1, SUN3, SLC7A1, PARP10, AGO2, IFIT1, HERC6, HELZ2, ASNS, HLA-C, PARP14, H1-0, CLCN3, AIM2, RIGI, ARHGEF19, FTL, RPL12, LURAP1L,
IFI16, IFIT3, C19orf33, SLC2A3, MDK, C1orf52, CEP170, RASAL1, BATF2, CEBPG, DAB2, AC005077.14, CTDSP2, MYEOV, PABPC1, SLC38A2, TUBE1, IFIT2, TRIM25, EGR1, IFIT5, ENAH, UNC13A, MAP1LC3B, YARS1

Down-regulated or lower (250):
ABCE1, ACOT7, ACSL5, ACSS1, ACTB, ACTN1, ACTN4, ADTRP, AHSA1, ANLN, ANTXR2, ANXA1, ANXA11, ANXA2, ANXA6, AOX1, APPL1, ARHGAP22, ARHGAP29, ARHGAP31, ARL1, ARPC3, ASB1, ASS1, ATAD2,
BAG3, BCL2A1, BIRC3, BMP4, BZW1, C2CD2, CACNA2D1, CACYBP, CALB2, CAND1, CBR1, CCN2, CCNB1, CCNF, CCR10, CCT2, CD274, CD44, CDC123, CDC20, CDCA4, CIB2, CLUH, CMTR2, CNN3,
CSNK1E, CSRP1, CTR9, CTSH, CXCL8, DAXX, DBN1, DDX17, DNAJA1, DNAJB1, DOT1L, DSC2, DTX4, DUSP1, EBNA1BP2, ECM1, EHD1, EIF3B, ENC1, EPS15L1, ESM1, ETS1, FAAH, FADS2, FAM171A1,
FAR2, FARSB, FASN, FBXO8, FDFT1, FHOD1, FMNL2, FOXD1, FRMD4A, FSCN1, G3BP1, GDI2, GFPT2, GNA15, GPC6, GPX3, GRAMD2B, GYS1, H2AC19, H2AX, HBE1, HBEGF, HEXB, HGF, HNRNPA3,
HPCAL1, HR, HSD3B7, HSP90AA1, HSP90AB1, HSPA1B, HSPA4, HSPA8, HSPH1, ICAM1, IDH2, IL13RA2, IL32, IMPDH1, IRAK2, KCNN4, KCTD5, KPNA2, LAMA1, LMAN1, LRIG3, LRRC59, LTBP2, LYN, MAP1LC3C,
MAPK8, MAPKAP1, MCRIP1, MDC1, MMP1, MMP10, MMP19, MORF4L2, MRS2, MSN, MT-ATP6, MT-CO3, MT-ND2, MTG1, MVP, MYO10, NACC2, NCOA4, NECTIN1, NET1, NFKB1, NFKBIA, NIBAN2, NRP1, NUAK2,
NUP214, ODC1, OPCML, OSBPL11, P4HB, PALD1, PAPSS2, PAQR5, PBX3, PCSK9, PDIA4, PFKFB3, PFN1, PFN2, PGF, PIP4K2A, PLAU, PLCB3, PLCXD1, PLIN3, PLK1, PNP, POP1, POU2F2, PPIP5K2,
PRDM8, PRSS12, PSMD13, PSME4, RAC2, RAMP1, RAP1B, RASA3, RASSF8, RBM17, RGS4, RHOBTB3, RRM2, RTCB, SACK1D, SAPCD2, SARM1, SAT1, SDC4, SDF2L1, SELENOT, SEMA3A, SEMA3D, SEMA7A, SERPINA1,
SGIP1, SH2B3, SH3PXD2B, SHCBP1, SIPA1, SLC35F2, SLC4A7, SOD2, SRRT, SRSF2, SSBP3, SSR3, ST3GAL1, ST6GALNAC4, STAT5B, STC1, STIP1, TACC3, TCP1, TEX10, TFPI, TIMM23, TLN1, TM4SF1, TNC,
TNFAIP2, TNFAIP3, TNFRSF10D, TNFSF15, TNFSF8, TNIP1, TNIP2, TRAF1, TTN, TUBA1B, TUBA1C, TUBA4A, TUBAL3, TUBB, TUBB4B, UBXN7, VAMP8, VCP, VIM, WWTR1, ZEB1, ZNF395, ZNF438, ZNF474, ZNF697

Gene list: Rko Ctaz Ko Putback GSE128257 2
Study: GSE128257
